CPC006 VCAP 6H-nifedipine-10.0
Homo sapiens, Enrichr library LINCS L1000 Chem Pert

Set type: genes differentially expressed after treatment with a drug or compound
Resource: https://clue.io/

Up-regulated or higher (28):
ALDH7A1, PTK2B, GART, SMNDC1, ZNHIT6, SOS2, ATP6V0E1, ZNHIT2, PWP1, ZNHIT3, MRPL19, CUL4B, FBP2, CFAP68, EDA, ITCH, TIMM9, KERA, ZNF783, NPRL3, ATP2A3, LRP10, CPNE6, DMP1, ZNF79,
ATP2B2, B3GALT2, ZSCAN12

Down-regulated or lower (22):
AAGAB, ABCE1, ACSBG1, AKAP13, ALDH4A1, ANGEL2, ANKRD2, ANO1, APOE, ARHGAP25, ARHGAP35, BAG3, BMP3, BOP1, CALY, IL21R, KLHDC8A, MVB12B, NRF1, OXCT1, PGM5, PMAIP1
